# Lead(IV) Acetate-200 mg/kg in Saline-Rat-Spleen-3d

Organism: Rattus norvegicus
Source: Enrichr library DrugMatrix
Set type: genes differentially expressed in rat or human cells and tissues after a compound
Resource: https://ntp.niehs.nih.gov/drugmatrix/

Up-regulated or higher (290):
Icam2, Hrg, Xdh, Fmnl1, Atp13a1, Rpl6, Myh9, Lrba, Dynll1, Ubqln1, LOC641523, Capn15, Tp53, Sash3, LOC685020, Tmem223, Hmox1, Dmac1, Irf7, Ptcd3, Srsf11, Uckl1, Pik3cd, Map3k12, Nit1,
Selenop, Ccng1, Ppp1r18, Cd37, Fnbp4, Vcam1, Rpl32, Stat2, Copb2, Spcs3, Pitpnm1, Clu, Psme1, Strn4, Ypel3, Cyb561a3, Nedd4, Rpl10, Cnp, Ctsh, Glb1, Prelid1, Lamtor1, Taldo1, Ptp4a3,
Fermt3, Arhgdib, Samd9, Helz2, Acta2, Cox5a, Rps6, Atp1b3, Gnb1, Slc45a3, Arap1, LOC366772, ARD1, Wipf1, Arhgef18, Pgls, Mmp2, Bri3, Ptprc, Ezr, Psmb10, Degs1, Nubp1, Syk, Psmb9,
Prg2, Btg2, Tmem141, Fth1, Gpx3, Ripk3, Btf3, Npc2, Khk, Fcgr3a, Tnf, Ctss, Bsg, Fcna, Gda, Zfp36l2, Hrk, Irf1, Ptpn7, LOC100910973, Serping1, Inpp5b, Ghdc, Pgam1, Serp1,
Ube2b, Adgre5, Rps7-ps20, Nup153, Mfge8, Tap1, Polr1h, Cybc1, Fgl2, Myo1g, Papss1, Git2, Shisa5, Plaat3, Slco2b1, Unc93b1, Lgals3bp, Mrps5, Tpm4, Lgals3, Etnk1, Tmed10, Tarbp2, Eif3g, Fbxw11,
Cd53, Cotl1, Lck, Slc25a3, Prpf6, Plcg1, Ppp1ca, Rapsn, Arhgap45, Lrg1, Ptpn18, Septin9, RT1-Da, Cops4, Erp29, Ramp2, Septin1, Ubr4, Vps29, Ttyh3, Atp5mc2, Pnrc2, Dock8, Fcmr, Zfp36,
Oas1k, Nr3c1, Lsp1, Limd2, Flna, Psma1, Mob1a, Nfkb1, Glod5, Mrpl32, Gstp1, Clic5, Adora3, Usp3, Chd3, Notch2, Pnp, Usp18, Serpinb9, Tuba1b, Cert1, Baat, Nptxr, Lyz2, Gpsm3,
Ets1, Cp, Nlgn2, Hcfc1r1, Inhbe, Ostf1, Cmtm7, Rnf114, Sltm, Hspa8, Sh2b2, Pgk1, Ncln, Arfgef1, Nherf1, Nrbp1, Vim, Irf9, Dpp7, Serpina3m, Mag, Tln1, Tacr1, LOC498277, Herpud1,
Il2rg, Ubqln4, Pabir1, Chst10, Map2k1, Hnrnpa1, Nisch, Map2k5, Srp68, Prdx1, Gpr4, Marcksl1, Impact, C1qb, Plcg2, Ifit3, Gpnmb, Gng2, Sparc, Akr1a1, Apoa1, Hck, Cabin1, Higd2a, Rps19,
Rpl29, Iah1, Acp5, Zcchc7, Sp140, Prex1, Glmp, Rpl10a, Pip5k1c, Copa, Arhgap27, Crtc2, Copz1, Htra1, LOC120101643, Aldh3a2, Ncoa1, Fbh1, Idh3g, Mast3, Mbd3, Eif3h, C1qc, Ibsp, Puf60,
Lamtor2, Sp110, Banf1, Snw1, Isyna1, Psmb3, Scn4a, Tbc1d2b, Tnfsf12, Snn, Rasa3, Angel2, Klf4, Smco4, Cblb, Dennd4b, Trim3, Ccl5, Ccni, C17h6orf62-ps1, Prkd2, Ythdf3, Cxcl10, Kmt2b, Tcp1,
Plec, Tnip1, Prr14l, Pkn1, Eef1g, Map4k2, Cxcl9, Ly86, Rhog, Bcap31, Cyp4f6, Id3, Rassf5, Npy, Cd48

Down-regulated or lower (310):
Fech, Pacc1, Hmgn1, Mrpl43, RGD1565157, Dut, Tcp11l2, Pcolce, Skap2, Tmem263, Xpo7, Cxcl12, Vdac2, Nxt1, RGD1561181, Tardbp, Akap17a, Stmn1, Urod, Hemgn, Eln, Diaph1, Haus7, Mybl2, Phb2,
Tfrc, Psme4, Tspan3, Fen1, Cpeb4, Fyttd1, Rbm25l1, Nap1l1, S100a4, Utp3, Tubb4b, Etf1, Psma5, Mta2, Thada, Popdc2, Hdac1, Ca2, Tpt1, Usp1, Stk38, Bpgm, Prdx2, Mpp1, Mpst,
Ccnd2, Mkrn1, Cdkn2c, Slc40a1, Fbxo7, Lig1, Rrm1, Cnppd1, Clns1a, Hectd1, Uqcrh, Atp6ap2, Cox7a2l, Stt3b, Atp5f1a, Fn3k, Maf1, Cmtm3, Lage3, Ypel4, Racgap1, HIAT1, Wbp2, Kmt5a, Abi3bp,
Rps17, Sub1, Atp5f1d, Ran, Kgd4, Snrnp27, C1qa, Tmed9, Cdca8, Tmcc2, Hmbs, Mknk1, Tmed7, Ddx24, Maf, Rab8b, Serbp1, Gins1, Arl8b, Psmb4, Rec114, Tpst2, Trappc13, Cmpk1, Son,
Glul, Amfr, Smox, Itm2c, Mier1, Axin1, Abcb10, Txnip, Pianp, Plbd2, Uba2, Rbbp6, Use1, Tsc22d4, Nme2, Selenow, Rbm3, Xpo1, Asns, Abca8a, Eef1b2, Btbd1, Lsm5, Zfx, Hmgb2,
Papola, Sptlc1, Mrps23, Atp5mc3, Ube2j2, Cul3, Ubl3, Csrp1, Pan3, Nsmaf, Plac8, Ddx6, Pip4k2a, Emb, Rpp14, Vsir, Usp5, Hmgb1, Mxd4, Cenpt, Gata1, Galnt2, Ucp2, H1f0, Gadd45a,
Trim27, Ankrd10, Memo1, Lyl1, Psmc2, Sertad2, Cdc42ep4, Itpa, Zfand6, Dennd5a, LOC100125365, Usp32, Mrpl28, Fam117a, Vapb, Tmem256, Ccna2, Micos10, Kif15, Tubb5, Slc30a9, Ndufv2, Ltbp4, C1h9orf40, Atp5f1c,
Tacc3, Alad, Prph, Minpp1, Cdc50a, Cd74, Alas2, Pcbp1, Ifrd2, Kifc1, Cdh1, Kel, Hmga2, Dohh, Rpia, Selenoh, Marcks, Npm1, Rpl23, Mki67, Jmjd1c, Arf5, Hnrnpm, Rps11, Cdca4,
Clta, Rsad2, Dnajc9, Prc1, Hspe1, Atp6v0b, Sod1, Psmc1, Tmem14c, Rpl12, Pum1, LOC100912041, Top1, Acaa2, Bcas2, Isca1, Sirt7, Mrps12, Lsm14a, Ncapd2, Gclm, Ptpa, Aif1, Gle1, Abtb1,
Orc6, Tfdp1, Hk1, Ctbp1, Dhrs11, Guk1, Nfe2, Spop, Eif5, Mgp, Eef2, Smap2, Nedd4l, Rps15, Usp7, Haus4, Carhsp1, Mdc1, Txn1, Trappc2, Tmod1, Gypc, Hnrnpk, Qki, Incenp,
Alox15, Swi5, Tor1b, Ankrd13c, Dnase1l3, Larp4b, Cnot10, Gmfg, Zc3h15-ps3, Rbp1, Cdk1, Tmpo, Tyrobp, Gars1, Anapc11, Creg1, Kcna2, Wbp1l, Jchain, Rcor1, Bnip3l, Pts, Ankmy2, Atosb, Bzw2,
Dnpep, Acyp1, Phospho1, Arl2bp, Pck2, Ccz1, Cfl1, Rps10, Actl6a, Marf1, Gpcpd1, Pecr, Sf3b2, Anp32e, Ppp1r9b, Tagln2, Nf1, Rrp7a, Ptpn11, Mmp14, Tagln, Arl6ip5, Rnf10, Selenof, Cdr2,
B3GNT1, RGD1564906, Ndufa5, Sypl1, Ikzf5, Eif4e, Macroh2a1, Rpsa, Wdr1, Ybx3
